Organism: Homo sapiens
Source: KEA3, kinase perturbations GEO library
Content: genes that change after a single kinase is perturbed (GEO study)

Genes (287):
AARS1, ACSL3, ADD3, AHCYL1, AKAP12, AKR1B1, ALDH1A3, ALDOA, AMIGO2, ANKRD28, ANP32B, ANXA1, ANXA11, ANXA7, ARGLU1, ARL6IP6, ARPC3, ASNS, ASPM, ATF4, ATP1A1, ATP5F1A, ATP5F1B, ATP5MF, ATP5PO,
ATXN10, AXL, AZIN1, BCAT1, BEX3, BNIP3, BOD1, BTF3, CALM2, CCN1, CCNB1IP1, CCNG1, CCNI, CCT4, CCT8, CD164, CD44, CD74, CDH13, CEBPB, CENPH, CHPT1, CKAP4, CLIC4, CMPK1,
CMTM7, CNIH4, CNN3, COL9A3, COX7C, COX8A, CRNDE, CSDE1, CTNNB1, DCUN1D5, DDIT4, DDR2, DGUOK, DHX15, DUSP6, EBPL, EEF1A1, EEF1B2, EEF1G, EEF2, EIF1, EIF2A, EIF2S2, EIF3E, EIF3H,
EIF3M, EIF4EBP1, EIF4H, ELP2, ENAH, EPRS1, ERRFI1, ESD, ETFA, EXOSC8, FAM20C, FBL, FBXL5, FTL, GADD45A, GAPDH, GARS1, GMPS, GNAS, GNE, GPX4, GSN, GTF2E2, GTSF1, HACL1,
HAPLN1, HAX1, HEXB, HHEX, HIF1A, HINT1, HLA-DPA1, HLA-DRA, HLA-DRB1, HMGN1, HOXB2, HSPA5, IARS1, IER2, IER3, IFI16, IFRD1, IGF2BP2, IL13RA2, IL24, INPP5F, KARS1, KCTD3, KHDRBS1, KLF9,
KRT81, LAMB1, LAPTM4A, LARS1, LDHB, LONP1, LOXL4, LTAP1, LUC7L3, MAP4K5, MEOX2, MIA, MIR21, MOCOS, MRPL3, MT2A, MTHFD2, MYL12A, MZT1, NACA, NAE1, NAP1L1, NARS1, NCKAP1, NDUFAF2,
NDUFB8, NDUFS4, NIBAN1, NIBAN2, NID1, NIPSNAP2, NNMT, NOB1, NONO, NOP53, NPM1, NQO1, NSA2, OAZ1, P4HA1, P4HB, PABPC1, PABPC1L, PAICS, PCBP2, PCNP, PDHB, PDIA4, PEBP1, PFDN2,
PFDN4, PHGDH, PHLDA1, PHLDB2, PIR, PLOD2, PMP22, PPP1CC, PRIM1, PRPS2, PSAT1, PTMA, PTPN12, PYGB, RACK1, RAD21, RANBP9, RANGRF, RCAN1, RCN1, RHEB, RPL10A, RPL11, RPL12, RPL15,
RPL21, RPL22, RPL22L1, RPL23A, RPL24, RPL27, RPL29, RPL3, RPL30, RPL31, RPL32, RPL36A, RPL37, RPL37A, RPL39, RPL4, RPL9, RPLP0, RPS13, RPS15A, RPS18, RPS2, RPS23, RPS25, RPS27,
RPS29, RPS3A, RPS8, RSL24D1, SACS, SARS1, SERPINA3, SET, SHMT2, SLBP, SLC20A1, SLC26A2, SLC38A1, SLC3A2, SLC7A11, SMARCA1, SMC4, SMYD2, SNAPC1, SNHG32, SNHG8, SNRPB2, SNRPD2, SPOCK1, SPRY2,
SQSTM1, SRI, TAX1BP1, TBCA, TBL1XR1, TCEA1, TGFBI, TGM2, THBS1, THOC7, TIMP3, TKT, TM9SF3, TMEM123, TMEM43, TNC, TRAP1, TRIB3, TSEN15, TSPAN13, TUBA1A, TUBE1, TUFM, TXNIP, UBC,
UBE2L6, UGCG, UGP2, UQCRHL, VCX, WDR54, WWTR1, XPOT, YARS1, YBX1, YWHAH, YWHAZ

Set: MAP4K5 KNOCKDOWN HUMAN GSE61497 SAMPLE 2053
